A-Vietnam-1203_CIP048_RG4-2004(H5N1)NS1trunc124_4day-MOI-10^3_None_GSE44445
Homo sapiens, Harmonizome dataset GEO Signatures of Differentially Expressed Genes for Viral Infections

Study: GSE44445
Link: http://www.ncbi.nlm.nih.gov/geo/query/acc.cgi?acc=GSE44445
Set type: virus perturbation
Association: gene-virus associations by differential expression of gene following viral infection
Measurement: gene expression by microarray

Increased expression (300):
FANCI, PRSS46P, GNAT1, C10orf120, HCCS, MAP3K8, PDSS2, ACVR1B, GDA, FGD4, SLPI, PDE1A, GPR75, SPATA16, PIWIL2, H1-3, UBE2Q1, FAM90A1, USP4, OR8B12, ARHGEF37, RGS8, OR6F1, CDC25A, LGALS3BP,
SLC7A1, PARP3, PMS1, CCDC172, SDR16C5, OR1J2, TRIP13, PIP, NUF2, SUV39H2, OR8B4, KCNJ16, WDR19, FANCD2, TBXT, SYT12, LOC101929327, PPP2R3C, TUBB, OR4L1, PRRG4, IL1RAP, GJB4, TRIM15, GNAL,
GIPR, KRT76, GPR55, SLITRK2, FOXK2, RAD51AP1, ASPM, IL40, MARK1, BCAT1, DDI1, C14orf39, LRRC59, DHRS9, SLC26A7, OPN3, OR6C6, PRMT6, HSD17B13, STX18, SOCS3, TINF2, CDC25C, SIGLEC1, TMPRSS15,
PAX3, EPYC, DUSP16, VSIG4, POLQ, ADAMTS16, TMEM63C, PPP1R3F, TRPM2, SERPINB5, CDCA8, ANKRD2, FUT2, PAX6, NCAPG, PLOD1, XAF1, AIDA, REG3A, SHCBP1, MYL2, NLGN1, GJA3, HPD, JAKMIP3,
GRID1, CFB, CHAC1, DQX1, OFCC1, OPCML, ACMSD, CA6, SERPINI2, ADGRD1, OR6K2, TUBB6, MIS18BP1, SYCE2, GRIN3A, GABRB3, FBXO5, OIP5, POLE, CENPK, RGR, ASF1B, LOXL4, CENPN, HSD17B14,
SLC37A2, CLCA4, NSL1, MARS1, LGALS2, CD47, EYA3, PAPPA2, CCNE1, AHCY, PLA2G4C, CFI, PRPS1L1, ALDH1L2, APOL6, MORC1, RIPK3, CHL1, IRF7, PPP1R14D, MTO1, MRPL15, HOXD11, PHF19, GJB1,
CYP1B1, GJB2, UTP4, CHTF18, TXNDC9, KNL1, GRM2, CDKN2A, ATAD5, PRDM2, BEAN1, DUOXA2, SNTG1, TPMT, PIGV, GADD45B, RTP4, TP53TG5, PATL2, ZNF473, CAVIN3, ZFP36L2, IL10, GABRQ, KRT36,
CHRNA4, ISG15, MYBL1, TRIM25, CDCA5, IL9, NKAIN2, FAM170B, GEN1, LAMP2, SCYL2, QPRT, OR2M3, PDE10A, PLEKHG4, HPX, SULT2A1, FOXD4, LRRC66, OLFM4, HS3ST4, STAT2, KCNK16, HASPIN, ECE2,
XRCC3, HLA-A, FAM50B, C3, SEC24A, TRIM26, LOC102723545, TICRR, NUS1, NMT1, AGXT2, CEP152, OXTR, CYP19A1, IHH, ICMT, PRKAA1, CKS2, TMEM170A, SPC25, BMP8A, ALG12, OASL, SFT2D2, HMBS,
SYCP1, BCL6B, ADGRE1, SYT8, TFAP2D, CDH7, EXOC1, TNFRSF1B, FOXM1, UBE2D4, GTF2E1, FAM78B, BOLL, RTP2, RNF213, BRCA2, C12orf71, CENPT, PNMA2, BRIP1, FIGNL1, LSM11, CRISP2, SLC34A3, ACOT8,
TGFA, LMAN1L, MMS22L, HOXB13, OPN1SW, CCL13, GLRA1, NUP35, BIN3, SPSB4, CPNE4, TNIP2, NOL12, BCL2L10, SSR4, NOX1, SKA1, MCM8, KRT31, SMPD3, RNF149, SNX12, CAPZA3, RAD54B, EDN2,
CXCL2, CDH23, DDHD1, MAD2L2, MASP2, ADD2, SHISA5, DPYS, TSSK3, KRTAP3-3, CASP14, ROBO3, CXCL10, CXCR1, MRPL3, PUS7L, CABLES1, HTR1A, EGR4, HAO1, KIAA0232, ZRANB3, OTOP3, C2, KIF2C

Decreased expression (300):
SNRNP200, SCN1A, TRIM44, DCTN4, BRWD1, HCN1, UBR1, FAT3, RAB14, DHX57, BAMBI, CTHRC1, DMXL1, PM20D1, UBE2H, C1QTNF3, NKX3-2, LGR5, GABRB1, UTS2, CCDC127, USP48, ZNF613, BFSP1, PPP2R2B,
SLC38A11, SLC10A4, PGR, EXPH5, MOB1B, SLIT2, CAGE1, PROSER1, EMB, RABGAP1L, ODF1, PNLIPRP1, DNAAF9, CACNB2, NTNG1, ZP3, GABRA4, OR52E8, DOCK7, RNF170, ABLIM1, NDUFA13, MRPS35, CNBP, GDPD3,
NAP1L3, GLT8D2, GPR34, SPTSSB, OAZ3, NCALD, PABPC4L, CLCN3, MPPED2, ZNF174, HTR2C, CYP7A1, KCNAB3, SRPK2, SLC22A13, RAB27B, PXDN, GPHN, JTB, KCTD7, LOC101928761, LGSN, RAB18, NEUROD1, TCTN3,
MTDH, DIPK2A, PDE11A, ST3GAL6, CTNNA3, ARL2, MED23, CRPPA, PBRM1, SV2A, NOS1, GTF2A2, CNOT1, PLA2R1, OR52D1, VGLL4, CDH19, RAG1, ESPNL, ADGRL1, CTTNBP2, B4GALNT3, ATL1, LPAR4, CHD6,
PNLIPRP2, UNC5D, DCC, CARF, REG1B, LINGO2, NUDT16L1, ZSWIM5, SCN3A, ANTKMT, ANO4, PIK3R4, CACNA1G, BOD1, EBF1, MKLN1, RTN3, NAP1L5, KRR1, VDAC1, CDC14A, DCAF17, DDC, PYGO2, LDHC,
RPL7, MYOT, CDC26, COLQ, SHH, TAFA1, PANK1, FLJ22184, ROBO2, BTBD8, ANKRD28, BLOC1S5, MIXL1, KIF7, TAFAZZIN, ERBIN, PRKD3, PLCE1, PROM2, CYP27A1, PHKB, PTGFR, NDUFC1, MBNL2, CPS1,
TCF20, YTHDC1, JAM3, NAP1L4, UNC80, PABPC4, GOLM2, CTNNB1, DENND11, ATP2B2, ARHGEF9, MAS1, TMC3, PNMA8B, TPD52L3, OR5L1, VDR, PRPS2, NDST1, SPATA17, ZNF2, TBX10, IFT80, FTO, OR5W2,
RAB3GAP1, YPEL1, TNFRSF19, CAPRIN2, OR2T4, NSD1, INTS10, DYNLL2, CDH8, SCLT1, FGF16, RAG2, OIT3, TMEM201, AHRR, SLC5A2, RSRC1, MEOX2, ZDBF2, CXXC5, SWI5, PSMG2, GPATCH8, GABRB2, SEMA3A,
PUSL1, GSK3B, GAPVD1, ZNF416, PAN2, RPS2, SLC24A2, DNAJC6, CHST9, DNAJC1, TOPORS, ALDOB, H2AC15, RBP1, PYGB, DGKI, SLC7A13, CCDC60, BTBD1, KCNC3, CUL7, LCLAT1, PKP1, PIPOX, NELL1,
LOC728392, IGF2BP3, PDZD11, EIF4A2, GALNT17, FBXO24, CCNB3, PITX2, KCTD2, JMJD6, METTL14, GDI2, ANKRD24, GLI1, TAFA5, SLC8A3, MATCAP1, STX1B, GNAS, PEBP1, BRAF, COPS7A, SCAPER, CCDC85B, TPD52L1,
AGPAT5, HEPACAM2, CHMP5, COL27A1, TLL2, NDUFS2, ADAMTS19, GNL3L, KLHL7, ZNF346, DNAJB4, ITIH6, ANKRD34B, PAX1, MICU1, SMARCA1, GPRIN3, ALX1, PHF21A, COLEC10, SNCB, CALR3, GBA2, RPL35A, CCDC191,
ZFYVE26, AHCTF1, ABCG4, LHCGR, SUCLG1, TRAM1L1, ZSCAN30, PITX1, C3orf18, WDR33, OR8G5, LGI1, SLC26A3, RAD17, DMAC2, DSTYK, RPL9, EEF1B2, ADGRF1, FKBP6, N4BP2, EMX1, VDAC3, DHX29, IDH3B
